Gene list: BRD-K19724398_-666_MCF7_6.0_h_10.0_um
Species: Homo sapiens
Database: Harmonizome dataset LINCS L1000 CMAP Signatures of Differentially Expressed Genes for Small Molecules
Set type: small molecule perturbation
Association: gene-small molecule associations by differential expression of gene following small molecule perturbation
Measurement: gene expression by L1000 assay

Increased expression (137):
ATP1B1, APOLD1, RGS2, DUSP4, JUNB, ACTG2, ACO2, SOX11, FOSL1, NIBAN1, EIF1AY, ODC1, BSG, DDX3Y, CD9, KCTD5, PRDX2, CCN2, PAK1, COL6A2, BASP1, KRT20, CSRP2, CEBPA, TST,
BTG2, CLIC5, CTNNAL1, FZD7, MEF2C, ZDHHC11, 1060P11.3, CD52, GEM, NT5E, MAGEA3, CXADR, MAGEA6, GADD45B, DUSP10, WWTR1, ZEB1, TSPAN12, RRAD, MKNK2, IRS2, FN1, SIK1, ATP2A2, SPRY4,
HECA, KDM3A, ID2, DPYSL3, PDLIM3, RGCC, NID1, HLA-DQA1, APLP2, FOXN3, ALCAM, JUND, SERPINE2, ETS2, GPC3, NR4A2, FABP5, RBM8A, SPON1, MLLT11, LAMP3, PELI1, PBX3, FKBP1A, YPEL5,
TCF21, KDM5B, UBE3B, ABCC4, CDKN2A, NR4A1, BCHE, MYH11, FILIP1L, H3-3B, MEF2A, PTP4A1, CKB, SLC34A2, MFAP2, DST, NXN, SCGB1D2, IGFBP7, CKM, ATF3, HSD17B6, ADGRF5, CD44, CSNK2A2,
ANOS1, KDM5D, MAOA, ADH1B, RMND5A, CLGN, GPR37, KLF4, COLEC12, CDK19, RFTN1, DKK2, GATA6, PMAIP1, DES, FHL1, FOSB, APPBP2, MAFF, GADD45G, SLC26A3, FOXF1, PPP1R15A, TOX3, CORO1A,
CALR, TIMP3, CPM, SGK1, VIM, CNN3, P3H2, TMEM158, EMX2, ACE2, ALDH1A3, TIPARP

Decreased expression (87):
ADA, AHNAK2, B3GNT1, BIRC2, CA12, CANT1, CCN3, CCNA2, CCNF, CD14, CDCA4, CENPA, CENPF, CFD, CHMP6, CLK4, COL14A1, CSTA, CYP1B1, DCPH1, DDIT4, DENND2D, DKK1, DNAJB1, DUSP22,
EIF5, ERLIN1, ESR1, EXOSC4, FCGBP, FOLR1, GABPB1, GABRP, GATA3, HOXC6, HSPA8, KCNK1, KLHL9, KRT14, KYNU, LYZ, MREG, MSL1, MYC, NBN, NCK1, NEAT1, NET1, NOL3, NOP16,
NPM1, NRIP1, NTRK2, PARP2, PIK3C2B, PLK1, PNN, PROM1, PTGES, PTMA, RANBP6, RBM47, RGS4, RPL37A, RPS11, RRS1, RUFY3, SCRG1, SERPINA1, SLC11A2, SLC6A14, SMAD1, SMAD3, SNX11, SOX4,
SPDEF, STC2, TAF1D, TCN1, TFAP2A, TGFB3, TIMM9, TMT1A, TRIM29, TSEN2, TSKU, XBP1
